Organism: Homo sapiens
Source: Enrichr library LINCS L1000 Chem Pert
Set type: genes differentially expressed after treatment with a drug or compound
Resource: https://clue.io/

Up-regulated or higher (86):
- ADAM28 (ADAM metallopeptidase domain 28)
- ADARB2 (adenosine deaminase RNA specific B2 (inactive))
- ADH5 (alcohol dehydrogenase 5 (class III), chi polypeptide)
- ADRA1A (adrenoceptor alpha 1A)
- AHNAK (AHNAK nucleoprotein)
- AKAP13 (A-kinase anchoring protein 13)
- ALDOB (aldolase, fructose-bisphosphate B)
- ANKRD12 (ankyrin repeat domain 12)
- AP1M2 (adaptor related protein complex 1 subunit mu 2)
- ARHGEF16 (Rho guanine nucleotide exchange factor 16)
- ARID4B (AT-rich interaction domain 4B)
- ASB4 (ankyrin repeat and SOCS box containing 4)
- ASRGL1 (asparaginase and isoaspartyl peptidase 1)
- ATN1 (atrophin 1)
- ATP2B1 (ATPase plasma membrane Ca2+ transporting 1)
- ATP6V0E1 (ATPase H+ transporting V0 subunit e1)
- BBIP1 (BBSome interacting protein 1)
- BMP10 (bone morphogenetic protein 10)
- CAPN7 (calpain 7)
- CCHCR1 (coiled-coil alpha-helical rod protein 1)
- CCL25 (C-C motif chemokine ligand 25)
- CCND3 (cyclin D3)
- CD40 (CD40 molecule)
- CDHR1 (cadherin related family member 1)
- CDK5R1 (cyclin dependent kinase 5 regulatory subunit 1)
- CEP104 (centrosomal protein 104)
- CFLAR (CASP8 and FADD like apoptosis regulator)
- CLDN7 (claudin 7)
- CREB3L1 (cAMP responsive element binding protein 3 like 1)
- CRLF2 (cytokine receptor like factor 2)
- CROCC (ciliary rootlet coiled-coil, rootletin)
- CTF1 (cardiotrophin 1)
- CTRB2 (chymotrypsinogen B2)
- DCAF10 (DDB1 and CUL4 associated factor 10)
- DTL (denticleless E3 ubiquitin protein ligase adapter)
- DYNC1LI1 (dynein cytoplasmic 1 light intermediate chain 1)
- EI24 (EI24 autophagy associated transmembrane protein)
- EOLA1 (endothelium and lymphocyte associated ASCH domain 1)
- EPOR (erythropoietin receptor)
- ERG (ETS transcription factor ERG)
- ERLIN1 (ER lipid raft associated 1)
- FAM234B (family with sequence similarity 234 member B)
- FCER1G (Fc epsilon receptor Ig)
- FDFT1 (farnesyl-diphosphate farnesyltransferase 1)
- GALNT10 (polypeptide N-acetylgalactosaminyltransferase 10)
- GCFC2 (GC-rich sequence DNA-binding factor 2)
- GUF1 (GTP binding elongation factor GUF1)
- GYS1 (glycogen synthase 1)
- HCG4B (HLA complex group 4B)
- HLA-B (major histocompatibility complex, class I, B)
- HNRNPF (heterogeneous nuclear ribonucleoprotein F)
- HPRT1 (hypoxanthine phosphoribosyltransferase 1)
- HTR5A (5-hydroxytryptamine receptor 5A)
- IFNA2 (interferon alpha 2)
- IL16 (interleukin 16)
- KBTBD2 (kelch repeat and BTB domain containing 2)
- KCNJ12 (potassium inwardly rectifying channel subfamily J member 12)
- KLHDC2 (kelch domain containing 2)
- KLHL21 (kelch like family member 21)
- MBNL1 (muscleblind like splicing regulator 1)
- MBOAT7 (membrane bound acylglycerophosphatidylinositol O-acyltransferase MBOAT7)
- MIS18A (MIS18 kinetochore protein A)
- MISP (mitotic spindle positioning)
- MRPL19 (mitochondrial ribosomal protein L19)
- NCAPD3 (non-SMC condensin II complex subunit D3)
- NPR1 (natriuretic peptide receptor 1)
- NR0B1 (nuclear receptor subfamily 0 group B member 1)
- NR0B2 (nuclear receptor subfamily 0 group B member 2)
- OSM (oncostatin M)
- OTOF (otoferlin)
- PKP3 (plakophilin 3)
- PMAIP1 (phorbol-12-myristate-13-acetate-induced protein 1)
- POLE2 (DNA polymerase epsilon 2, accessory subunit)
- PTK2B (protein tyrosine kinase 2 beta)
- RBM15B (RNA binding motif protein 15B)
- RBMS1 (RNA binding motif single stranded interacting protein 1)
- RER1 (retention in endoplasmic reticulum sorting receptor 1)
- RFX1 (regulatory factor X1)
- RHOV (ras homolog family member V)
- RRP8 (ribosomal RNA processing 8)
- RUNX3 (RUNX family transcription factor 3)
- SOX11 (SRY-box transcription factor 11)
- SYNGR3 (synaptogyrin 3)
- TFCP2 (transcription factor CP2)
- THAP11 (THAP domain containing 11)
- UBQLN2 (ubiquilin 2)

Down-regulated or lower (89):
APLNR, KIFBP, NOX4, CIAO3, CFLAR, AKT1, KNOP1, CLEC1B, STX4, AKR7A2, ZNF79, CALU, BAD, ZNF862, ZSCAN12, ZNHIT6, FOXO1, MYDGF, ALDH9A1, ACTR5, ADIPOR2, ADGRE3, CALM3, HOXB8, CSPG5,
APPBP2, ZNF783, GABPB1-IT1, PLXNC1, POLB, CNOT4, ZSCAN2, NRIP1, KIAA0319L, BCAT2, CPLANE1, ADCK2, FRMPD4, CENPN, CACNB2, NUMA1, EVL, ARHGAP26, STAMBP, CDK7, ERC2-IT1, CYB561, ZNHIT3, OXCT1, BMAL1,
ZNHIT2, ARHGDIA, HNRNPL, PRKCI, NTRK2, CDKN2D, SLCO5A1, INPP5D, ZSCAN18, CDKL3, IPO7, CD8B, CALCRL, RETREG2, TIMM17B, DHRS2, CASP7, ADARB1, PUF60, ZNF148, COPS7B, DAXX, ATP5MJ, DOP1A, GATA1,
CCL22, COA1, PUM2, NRIP3, TRAPPC13, ANXA11, FGFR1, BDH1, CASP3, CDC25A, DPY19L2P2, GFPT1, IKBKE, ECPAS

Gene list: CPC018 NPC 24H-lasalocid sodium salt-10.0
